# CPC001 VCAP 6H-halcinonide-10.0

Organism: Homo sapiens
Source: Enrichr library LINCS L1000 Chem Pert
Set type: genes differentially expressed after treatment with a drug or compound
Resource: https://clue.io/

Up-regulated or higher (3):
ITGB1BP1, PPM1G, PSMA7

Down-regulated or lower (4):
- ATP2B3 (ATPase plasma membrane Ca2+ transporting 3)
- BNIP3L (BCL2 interacting protein 3 like)
- CCN2 (cellular communication network factor 2)
- INO80B (INO80 complex subunit B)
